# Psmc4 KO mouse GSE34896 sample 2594

Organism: Mus musculus
Source: Enrichr library Gene Perturbations from GEO
Set type: genes differentially expressed after knockdown, knockout, mutation or overexpression of the named gene
Resource: http://www.ncbi.nlm.nih.gov/geo/

Up-regulated or higher (317):
2410006H16Rik, 4930453N24Rik, Aamp, Abhd4, Acadl, Acot9, Actb, Adprhl1, Agpat3, Akr1a1, Anxa7, Ap2s1, Apoe, Arl6ip5, Arpc2, Arpc3, Atp1b4, Atp2a2, Atp5mj, Atp5pd, Atp6v0c, Atp6v1g1, Atp6v1h, B2m, Bbln,
BC004004, Btf3, Bud31, C1qa, C1qb, Ca3, Cacybp, Capns1, Card19, Cat, Ccdc80, Ccl4, Ccl6, Cct3, Cd63, Cd81, Cfd, Cfl2, Cilp, Cirbp, Cltb, Col3a1, Cope, Cox5b, Cox6a1,
Cox6b1, Creg1, Crlf2, Cryab, Csrp3, Ctsd, Ctsl, Ctss, Cyb5r3, D4Ertd264e, D8Ertd738e, Dcn, Depp1, Des, Dynlt1b, Eci2, Eef1d, Eef1g, Eif2b4, Eif3f, Eif3h, Eif3l, Eif4ebp1, Emc2, Epb41l4aos,
Esd, Fabp3, Fabp4, Fam120b, Fau, Fbxo32, Fis1, Fn1, Fth1, Ftl1, Gadd45a, Gga2, Gm11517, Gm20186, Gm5523, Gpx1, Gpx3, Gpx4, Grn, Gstm2, Gsto1, Gstp2, H19, H2-Ab1, H2ac18,
Hint1, Hmga1, Hmgn2, Hnrnpa3, Hnrnpl, Hsd3b7, Hsp90ab1, Hspb1, Hspb7, Hspb8, Hypk, Ier3, Ifi27, Ifitm3, Igf2, Igfbp7, Ipo5, Jpt1, Kars1, Kcmf1, Klhl30, Lgals1, Lmcd1, LOC497252, Lyz2,
Maged2, Mamstr, Map1lc3a, Mfap5, Mgp, Mgst3, Mlip, Mllt11, Mt1, Mustn1, Mybpc1, Myh14, Myh8, Myl12a, Myl2, Myl4, Myl6, Mylpf, Naca, Nap1l1, Ndrg4, Neat1, Nkiras1, Nploc4, Nsa2,
Nsfl1c, Nsmce1, Oaz1, Pabpn1, Pcolce, Pdcd5, Pdia3, Pfdn2, Pfdn5, Pfn1, Pak1, Plekho1, Polr1d, Pomp, Ppia, Ppp1r14b, Ppp1r27, Prdx2, Prdx5, Prdx6, Prkar1a, Psma1, Psma2, Psma3, Psma4,
Psma5, Psma7, Psmb1, Psmb2, Psmb4, Psmb5, Psmb6, Psmb7, Psmc1, Psmc2, Psmc3, Psmc5, Psmd1, Psmd12, Psmd13, Psmd3, Psmd4, Psmd6, Psmd7, Psmd8, Rabggtb, Rack1, Rbx1, Retnla, Retreg1,
Rexo2, Rnf181, Rnh1, Rpl10a, Rpl11, Rpl12, Rpl13, Rpl13a, Rpl14, Rpl18, Rpl18a, Rpl19, Rpl22, Rpl23, Rpl24, Rpl27a, Rpl3, Rpl30, Rpl32, Rpl35, Rpl35a, Rpl36, Rpl36al, Rpl36a, Rpl37, Rpl37a,
Rpl38, Rpl39, Rpl4, Rpl41, Rpl5, Rpl6, Rpl7, Rplp0, Rplp2, Rps10, Rps11, Rps14, Rps15, Rps16, Rps17, Rps18, Rps19, Rps21, Rps26, Rps27, Rps27a, Rps29, Rps3, Rps3a1, Rps4x,
Rps5, Rps9, S100a4, S100a6, Scyl1, Sdcbp, Sdf2, Sec11c, Sem1, Serf2, Serpinb1a, Serpinb6a, Serpinb6c, Sfswap, Sln, Smdt1, Snora44, Sod1, Sord, Sparc, Spcs2, Sqstm1, Srsf5, Taldo1, Tbcb,
Tcta, Thbs4, Tmbim4, Tmed9, Tmem176b, Tmem205, Tmem50a, Tmsb4x, Tnc, Tnfrsf12a, Tnni1, Tnni2, Tnnt1, Tomm20, Tpm3, Tpt1, Trmt112, Tspan17, Tspo, Tuba4a, Tubb2a, Tubb4b, Tubb6, Twf2, Txn1,
Txnip, Txnl1, Ube2m, Ubxn1, Ubxn4, Uchl1, Uqcrh, Urm1, Use1, Utp11, Vcp, Washc2, Wdr26, Ybx1, Ypel5, Zfas1

Down-regulated or lower (283):
2210408F21Rik, 2310007J06Rik, 2310040G24Rik, 3110054G05Rik, 4930447K04Rik, A230071A22Rik, Abcb4, Abhd16a, Acaa2, Acadm, Aco2, Acta1, Actc1, Actn3, Acyp2, Adamtsl4, Adss1, Afap1l1, Agl, Aimp2, Ak1, Aldh1b1, Aldoart1, Amd2, Anapc5,
Ankrd23, Ap4s1, Apoo, Aqp1, Asb14, Asb2, Atp2a1, Atp5f1a, Atp5f1b, Atp5f1e, Atp5pb, Atp6v1b1, BC023829, BC038331, Btbd1, Cacna1s, Calm1, Calm3, Capza2, Carnmt1, Casq1, Cav1, Cbfb, Ccdc43, Ccdc6,
Ccng1, Cd24a, Cdipt, Chchd10, Cib2, Ckm, Ckmt2, Cldn9, Cmya5, Cnbp, Cops8, Coq8a, Cox6a2, Cox6c, Cox7a1, Cox7b, Cox8b, Cpe, Cpt1c, Crkl, Csde1, Ctdsp2, Cul3, Cystm1, Dbp,
Ddit4l, Dnajc27, Dusp23, E330009E22RIK, Efna3, Eif4a2, Eml1, Eno1b, Eno3, Entpd4, Epo, Etfa, Exosc7, Fcrl2, Fermt2, Fhl1, Fitm1, Fmc1, Fnip1, Frmpd1, Fyco1, Gchfr, Gm11691, Gm7461, Gm9767,
Gmpr, Got1, Gpcpd1, Gpi1, Gpt2, Grem2, Hacd1, Hbb-bt, Hjv, Hspb6, Hspd1, Idh3a, Idh3g, Ilrun, Insm2, Irs1, Isca1, Itm2a, Jak1, Kcnip1, Klf9, Klhl31, Krtap14, Ksr2, Ldb3,
Ldha, Dld, Lgalsl, Lingo1, LOC102633371, LOC105246914, Lrrc14b, Macrod1, Map7d1, Mat2a, Mb, Mbnl2, Mdh2, Mettl21c, Mfn2, Micall2, Mink1, Mlf1, Mlf2, Mreg, Mss51, Mstn, Mtus1, Mybpc2, Mybph,
Myh4, Myl1, Mylk2, Mylk4, Myot, Myoz1, Ncoa3, Ndrg2, Ndufa13, Ndufa2, Ndufc2, Ndufs1, Ndufs2, Ndufv1, Ndufv2, Nexn, Nrep, Nudt3, Nudt4, Oat, Obscn, Odad1, Ogdh, Oip5os1, Oxct1,
Palb2, Park7, Pde4d, Pdlim5, Pfkfb1, Pfkfb4, Pfkm, Pgam2, Pgk1, Pgm2, Phka1, Phkg1, Pkm, Plac9, Pm20d2, Ppp1cb, Ppp1cc, Ppp1r14c, Ppp1r3c, Ppp2r3a, Ppp2r5a, Prdx3, Prkaa2, Prkab2, Prkag3,
Ptp4a2, Ptp4a3, Ptpn23, Pvalb, Pygm, Pyurf, Rab7, Rbfox1, Rdx, Rpl3l, Rtn2, Rtn4, Sar1b, Schip1, Scn1b, Scn4b, Sdha, Sdhb, Sdhd, Serpine2, Shisa2, Slc25a11, Slc26a11, Slc2a4, Slc33a2,
Slc37a4, Slc8a3, Smarcd3, Smco1, Smim10l1, Smtnl2, Spop, Sptb, Srl, St8sia5, Stfa2, Sucla2, Suclg1, Sun2, Svs3b, Synpo2, Sypl2, Tbx10, Tbx15, Tcap, Thap12, Tigar, Tmem109, Tmem181c-ps, Tmem182,
Tmem38a, Tmem39b, Tmem65, Tmem70, Tmod4, Tmsb10, Tnnt3, Tob1, Tpm1, Trak1, Trdn, Trp53inp2, Tsc22d3, Ttn, Tubgcp3, Txlnb, Uaca, Ube2b, Ube2d2a, Ugp2, Unc13c, Unc5b, Uqcrc2, Usp2, Usp25,
Vbp1, Vdac1, Vps37d, Wfdc1, Wnk2, Ywhae, Zfand6, Zfp652

Study: GSE34896
